Roxarsone-11 mg/kg in Corn Oil-Rat-Kidney-0.25d
Rattus norvegicus, Enrichr library DrugMatrix

Set type: genes differentially expressed in rat or human cells and tissues after a compound
Resource: https://ntp.niehs.nih.gov/drugmatrix/

Up-regulated or higher (307):
Abcb10, Abcb6, Abcc2, Abcc4, Acaa1b, Acadl, Acadm, Acadvl, Acsl4, Actl6a, Acyp1, Adi1, Afg3l2, Akr1b15, Akr7a3, Anxa1, Apoe, Arl6ip5, Atf3, Atp5mc1, Atp5pb, Atp6ap2, Atp6v0b, Atp6v1c1, Atp6v1h,
B3GNT1, Bag3, Bambi, Baz1b, Bckdhb, Bex3, Bola1, Bsg, Bzw1, C18h18orf32, C1h11orf58, C5h1orf210, Calb1, Canx, Cbr4, Ccdc47, Ccl6, Cd63, Cdc50a, Cdk1, Ces1c, Chac1, Chchd4, Ciapin1, Clk4,
Cltrn, Cmbl, Cnppd1, Cog2, Comt, Cops4, Cox19, Cox7a2l, Cox7b, Cp, Creg1, Crem, Cryab, Crym, Cstb, Ctsl, Cubn, Cyb5a, Cyp2e1, Cyp4a8, Dab2ip, Ddi2, Ddit4l, Dnaja2, Dnajb9,
Dnajc15, Dohh, Dpm2, Dpp7, Dusp11, Echdc1, Eif2b4, Eif2s1, Eif2s2, Eif4a1, Eif5, Emc2, Enpep, Ephx1, Ephx2, Etf1, Ezr, Fam98a, Fbl, Fbp1, Fbxl3, Fbxw5, Fgf9, Fmc1, Fmo1,
Fth1, G0s2, G6pc1, G6pd, Gadd45a, Gars1, Gbe1, Gclm, Gdi2, Gemin6, Glyatl2, Gnpnat1, Gprc5c, Gpx2, Grpel1, Gsr, Gsta2, Gstm1, Gsta3, Gstp1, Gstt3, Hbp1, Hddc2, Hikeshi, Hmgn3, Hmox1,
Hprt1, Hspa8, Hspb8, Hspe1, Iah1, Id3, Idh3g, Igfbp3, Immt, Inmt, Ipo7, Isca1, Itpa, Kansl2, Kcna2, Kifc1, Klc4, Lamp1, Lamtor1, Lamtor2, Ldha, Ldhal1, Lmbrd1, LOC302085, Mat2b,
Me1, Mgst1, Minpp1, Mrpl17, Mrpl28, Mrpl9, Mrps7, Mtarc2, Nat8f3, Naxe, Ndrg1, Ndufa10l1, Ndufa5, Nedd8, Nek7, Nfe2l2, Nipsnap1, Nit2, Nob1, Npm1, Nqo1, Nsun2, Ntmt1, Nubp1, Nupr1,
Odc1, Olfml1, Osbp, Oser1, Pbld1, Pebp1, Pef1, Pfdn1, Pgrmc1, Pip4p2, Pitpnb, Pnrc1, Pnrc2, Polr2g, Ppa1, Ppp1ca, Ppp1cc, Prdx1, Prkci, Prodh2, Psma1, Psma2, Psma4, Psma5, Psma6,
Psmb3, Psmb7, Psmc1, Psmc2, Psmc4, Psmd12, Psmd5, Psmd6, Psme2, Psph, Ptgr1, Rab11a, Rab3ip, Ralb, Rarres2, Rbm8a, Rbp1, RGD1563521, Rhcg, Rheb, Rhoc, Rpl10a, Rpl12, Rpl39, Rps10,
Rps15, Rps17, Rps19, Rps20, Rps6, Rraga, Rtl8a, Samm50, Sar1b, Sars1, Sccpdh, Selenbp1, Selenop, Sephs1, Sertad1, Shmt2, Slc16a1, Slc17a5, Slc20a1, Slc22a1, Slc22a12, Slc25a4, Slc25a45, Slc2a1, Slc3a2,
Slc40a1, Slc48a1, Sod1, Srsf5, Srxn1, Ssc4d, Ssna1, St3gal6, Stip1, Sub1, Tarbp2, Tars1, Tbca, Tbce, Tcp1, Thnsl2, Timcc, Timm13, Timm8a1, Tmem14c, Tmem252, Tmem256, Tmem50a, Tnfrsf12a, Tollip,
Trappc6a, Trir, Tsku, Tst, Ttc1, Ttc13, Tuba1b, Tubb4b, Txn1, Txndc12, Txndc15, Txnrd1, Ube2b, Ubqln1, Ugdh, Uggt1, UGT1A6, Ugt2b7, Uqcc2, Uqcrc2, Use1, Uso1, Usp3, Vps29, Washc3,
Wdr11, Wdr12, Wdr45, Yipf5, Yrdc, Zfc3h1

Down-regulated or lower (293):
Aadat, Abhd14a, Abhd14b, Acss2, Acy1, Adora3, Auh, Ahcy, Ak3, Aldh6a1, Amfr, Ampd2, Anapc5, Ankrd13c, Ankrd46, Anp32a, Anp32e, Anpep, Arf4, Arhgap21, Arl15, Arl2bp, Arl8b, Asic3, Aspa,
Atp1b1, Atp2b1, Atp5f1a, Atp5f1c, Atp5mc2, Atp5mc3, Atp5mf, Atp5po, Atp6v0e2, Atp6v1a, Atrnl1, Baat, Bkgd, Bri3, Btbd1, Btbd2, Btf3, C10h5orf15, C1qbp, C7h8orf82, Calm3, Camk2n1, Ccz1, Cd74, Cdk11bl1,
Cdo1, Cfl1, Chpt1, Chst10, Churc1, Ciao2b, Cisd1, Cisd3, Clk2, Clp1, Clpx, Clta, Cltc, Cndp1, Cnpy3, Coa5, Col4a1, Col4a5, Cops2, Cox5a, Cr1l, Crot, Crtap, Cryz, Cs,
Cxcl12, Cxxc5, Cycs, Dcxr, Ddx6, Dio1, Dnttip2, Dpp4, Dstn, Dusp7, Dync1i2, Eci3, Egf, Egln1, Ehd1, Epcam, Eps8, Esd, Etfb, Etnk1, Fam120a, Fbxo9, Fcgrt, Fmo3, Furin,
Fxyd2, Fyttd1, Gabarap, Galm, Gamt, Gclc, Ggh, Glb1, Glod5, Glul, Gpx3, Gtf2b, Gucy1b2, Hao2, Hbs1l, Hcfc1r1, Hdac6, HIAT1, Hibadh, Hmgb1, Hmgn1, Hnrnpk, Hnrnpm, Hsbp1, Iars1,
Ibsp, Id2, Igfbp5, Irf2bpl, Itm2c, Ivns1abp, Kank1, Kiaa1191, Krcc1, Krt7, L3hypdh, LOC100910973, LOC103690178, LOC120102456, LOC690109, Lrp2, Lrpap1, Lypla2, Lyplal1, Maf, Mag, Mfn2, Mgp, Micos10, Mif,
Mpc1, Mpp1, Mrfap1, Mrpl41, Mrps18b, Mrps5, Msantd4, Msrb1, Mxd4, Ncoa1, Ndufa3, Ndufb11, Ndufb5, Ndufb7, Ndufb8, Ndufs2, Nedd4, Nherf1, Nlgn2, Nlrp6, Nme1, Nme2, Nnt, Nptxr, Nrep,
Nudt4, Oplah, Os9, P4hb, Pabir1, Pacc1, Pah, Palm2akap2, Park7, Pcbp1, Pccb, Pck1, Pdia3, Pecr, Perp, Pex13, Pgam1, Plac8, Pon2, Popdc2, Ppfibp1, Ppp1r1b, Ppp2cb, Ppp2r1b, Ppp3ca,
Prelid1, Prkag1, Prph, Psat1, Psenen, Psmd2, Ptcd3, Ptpa, Ptpn11, Pts, Pyroxd2, Qki, Rab11b, Rab29, Rab6a, Rap1gap, Rbbp7, Rere, Rfk, RGD1561181, RGD1564906, Rida, Rnasek, Rnf130, Rnf19a,
Rpl21, Rpl29, Rps8, Scnm1, Sdhb, Sdhd, Selenoh, Septin4, Sert1, Sf3b2, Slc22a2, Slc25a10, Slc25a30, Slc30a9, Slc35b3, Slc3a1, Slc4a4, Slc7a12, Smad5, Smtnl2, Snw1, Snx3, Snx5, Son, Sostdc1,
Sparc, Spp1, Spp2, Stard7, Stmn1, Sumo3, Sypl1, Syvn1, Tacr1, Tagln2, Tceal8, Tgm2, Tgoln2, Tln1, Tmed7, Tmem175, Tmem183a, Tmem97, Tpcn1, Tpm2, Tpt1, Trappc4, Tsen34, Tspan3, Ubl3,
Umod, Uqcrh, Vdac2, Vdac3, Vegfa, Vps25, Vps51, Vps9d1, Wbp2, Wdr13, Wdr83os, Wsb2, Xylb, Ybx1, Ybx3, Ypel3, Zc3h15-ps3, Zfp638
